# FAM174C

Organism: Homo sapiens
Source: CM4AI KOLF21J CRISPRi Gene Perturbation Atlas, Harmonizome

Up-regulated genes (255):
H3-4, HUS1, PLGLB2, SYT5, GJA5, SLC46A3, TSPAN16, METTL24, NAT2, NUTM2D, GPR37L1, MARK4, CTRB1, RHD, SSB, PLEKHN1, FLNC, TFEC, ART5, SETSIP, CYP4A11, ZBTB16, PLAAT4, COX6A2, GSTT2,
TMC2, FAM209B, LVRN, VWA3B, PTTG1, DGLUCY, SPATA31C1, TWIST1, STMN2, CXCL13, RPA4, CAPN12, CENPV, PRXL2C, KLK15, AACS, ZNF646, WDR64, SCEL, ABI3, C8orf74, GNAQ, COL20A1, GNG8, OR2A14,
ABTB1, SYNPO2L, KNDC1, PGA5, BTC, TMEM132E, PRR29, ABCA8, U2SURP, CLDN14, GJA10, PROB1, CDC20B, GPR17, VPS25, FERMT2, GPR151, SPEM1, EZHIP, ADGRG3, TAF15, CLDN34, RGS8, CYP2D6, TXNDC8,
CCDC83, LURAP1L, PMP2, ZC3H11D, CD28, CRYGB, ANKRD34A, ZC3H12D, SLC17A8, LRRC63, AKR1C2, PTPN2, SRGN, TMEM132D, TEX101, OAZ3, CALHM3, MOGAT3, HIGD2B, HABP4, MECOM, SCO2, ACAN, SPTSSA, COLEC10,
SERPINB3, PDCD6, BIN2, DDX47, SLC49A3, ILDR1, PCDHGA2, FABP1, WASF2, TNFRSF6B, FMO1, STRIT1, RTL9, S100B, TLR4, ATCAY, FBXO8, ACAA2, IRF8, ARX, NPNT, SMIM8, SLC44A4, GPR150, CCDC47,
LETM2, TMEM167B, MAVS, IPO13, PCDHB8, OR56A3, GPBAR1, SYTL2, STAMBP, C9orf152, NYAP2, KLLN, TMEM217, CSF2RB, CNIH4, DNAJC22, SERINC1, DDX4, SNAPC3, LAMP3, IL1R1, CYS1, SCN1A, RNF148, CDCA2,
ZC3HC1, ENDOG, SDF2L1, STAP1, OR56B1, SLC10A6, P2RX1, ACACA, TMEM190, VCAM1, MEAK7, PDK1, FGFBP1, CXCL1, ADRA2A, PCDHA5, GFUS, POPDC3, PTH1R, PPP1R3A, BOLL, SERPINB10, MEIG1, ABO, SLITRK1,
NR5A1, HLA-DPA1, GFRA3, MGP, SEC11A, ARMCX5-GPRASP2, ASMT, STXBP5, PCDHGB1, FZD1, TRIB2, PGAM4, NPC1L1, AGBL3, ISL2, SCGB1A1, OCIAD2, DUXB, ETDC, RAB44, TMEM98, OR10A4, MEX3A, NAAA, TUBA3D,
MT1A, FCER1G, GDAP2, WNK2, CD8B, KCNE4, THPO, UBAP1L, TLR3, RGS11, NHLRC2, H2AJ, SUN3, LOXL4, EXOC3L2, ROBO1, CELA3A, PNKP, C9orf85, CIMIP2C, MEIOSIN, SLC5A2, ANGPTL5, PLA2G4E, PAX5,
KIAA1755, HLX, GPR52, MORF4L1, PARVG, TECRL, PRXL2B, MAGED2, ABCB11, SPINT4, RAB40C, PITX3, NDUFC2, CATSPERE, OSMR, ERP29, LY86, CMKLR1, A4GALT, SLC51B, TREML2, NBPF11, FGFBP2, TARDBP, ZC3H7B,
ATXN1, NECTIN4, SP9, GPR35, FGF9
